# CPC010 HT29 6H-BRD-K75302809-10.0

Organism: Homo sapiens
Source: Enrichr library LINCS L1000 Chem Pert
Set type: genes differentially expressed after treatment with a drug or compound
Resource: https://clue.io/

Up-regulated or higher (78):
- PGAP4 (post-GPI attachment to proteins GalNAc transferase 4)
- MRPS16 (mitochondrial ribosomal protein S16)
- PSME2 (proteasome activator subunit 2)
- CCPG1 (cell cycle progression 1)
- CMPK1 (cytidine/uridine monophosphate kinase 1)
- EHMT1 (euchromatic histone lysine methyltransferase 1)
- COASY (Coenzyme A synthase)
- ZDHHC6 (zDHHC palmitoyltransferase 6)
- ADRB2 (adrenoceptor beta 2)
- MNAT1 (MNAT1 component of CDK activating kinase)
- CD24 (CD24 molecule)
- XK (X-linked Kx blood group antigen, Kell and VPS13A binding protein)
- BECN1 (beclin 1)
- INPP1 (inositol polyphosphate-1-phosphatase)
- PPP2R5D (protein phosphatase 2 regulatory subunit B'delta)
- DAPK2 (death associated protein kinase 2)
- FBN1 (fibrillin 1)
- ACSBG2 (acyl-CoA synthetase bubblegum family member 2)
- C2CD2 (C2 calcium dependent domain containing 2)
- EIF5A2 (eukaryotic translation initiation factor 5A2)
- PRB1 (proline rich protein BstNI subfamily 1)
- FKBP2 (FKBP prolyl isomerase 2)
- PRKACA (protein kinase cAMP-activated catalytic subunit alpha)
- ARID4B (AT-rich interaction domain 4B)
- CASP3 (caspase 3)
- DOCK6 (dedicator of cytokinesis 6)
- KHDC4 (KH domain containing 4, pre-mRNA splicing factor)
- HLTF (helicase like transcription factor)
- HMGCR (3-hydroxy-3-methylglutaryl-CoA reductase)
- METRN (meteorin, glial cell differentiation regulator)
- NUS1P3 (NUS1 pseudogene 3)
- CSTF1 (cleavage stimulation factor subunit 1)
- EXOC6B (exocyst complex component 6B)
- CUL4B (cullin 4B)
- CASP2 (caspase 2)
- CCL18 (C-C motif chemokine ligand 18)
- NR3C1 (nuclear receptor subfamily 3 group C member 1)
- POLE2 (DNA polymerase epsilon 2, accessory subunit)
- FKBP15 (FKBP prolyl isomerase family member 15)
- RAI14 (retinoic acid induced 14)
- ALOXE3 (arachidonate epidermal lipoxygenase 3)
- CTRB2 (chymotrypsinogen B2)
- KBTBD2 (kelch repeat and BTB domain containing 2)
- ARFGEF1 (ARF guanine nucleotide exchange factor 1)
- SATB1 (SATB homeobox 1)
- ATP2B1 (ATPase plasma membrane Ca2+ transporting 1)
- ADAMTSL3 (ADAMTS like 3)
- CHRNG (cholinergic receptor nicotinic gamma subunit)
- CYB561 (cytochrome b561)
- AGK (acylglycerol kinase)
- RSRP1 (arginine and serine rich protein 1)
- CCHCR1 (coiled-coil alpha-helical rod protein 1)
- PYGL (glycogen phosphorylase L)
- CCL5 (C-C motif chemokine ligand 5)
- DHRS2 (dehydrogenase/reductase 2)
- ESR1 (estrogen receptor 1)
- BRINP3 (BMP/retinoic acid inducible neural specific 3)
- ABCC6 (ATP binding cassette subfamily C member 6)
- NRCAM (neuronal cell adhesion molecule)
- ZNF586 (zinc finger protein 586)
- BLCAP (BLCAP apoptosis inducing factor)
- ABCG4 (ATP binding cassette subfamily G member 4)
- FUBP1 (far upstream element binding protein 1)
- CMAS (cytidine monophosphate N-acetylneuraminic acid synthetase)
- PIN1 (peptidylprolyl cis/trans isomerase, NIMA-interacting 1)
- BACE2 (beta-secretase 2)
- PGRMC1 (progesterone receptor membrane component 1)
- RECK (reversion inducing cysteine rich protein with kazal motifs)
- CBX8 (chromobox 8)
- TXNL4B (thioredoxin like 4B)
- LSR (lipolysis stimulated lipoprotein receptor)
- OXA1L (OXA1L mitochondrial inner membrane insertase)
- CPNE3 (copine 3)
- TRAPPC11 (trafficking protein particle complex subunit 11)
- MAPKAPK2 (MAPK activated protein kinase 2)
- LHCGR (luteinizing hormone/choriogonadotropin receptor)
- DUSP4 (dual specificity phosphatase 4)
- DLEC1 (DLEC1 cilia and flagella associated protein)

Down-regulated or lower (24):
- BBS9 (Bardet-Biedl syndrome 9)
- KIF15 (kinesin family member 15)
- CRB1 (crumbs cell polarity complex component 1)
- MLEC (malectin)
- BLVRB (biliverdin reductase B)
- NMT1 (N-myristoyltransferase 1)
- CIZ1 (CDKN1A interacting zinc finger protein 1)
- MBNL1 (muscleblind like splicing regulator 1)
- C1QL1 (complement C1q like 1)
- DSC3 (desmocollin 3)
- HAVCR1 (hepatitis A virus cellular receptor 1)
- ATP8B2 (ATPase phospholipid transporting 8B2)
- WASHC3 (WASH complex subunit 3)
- KIR2DS5 (killer cell immunoglobulin like receptor, two Ig domains and short cytoplasmic tail 5)
- SNHG20 (small nucleolar RNA host gene 20)
- DTNB (dystrobrevin beta)
- KBTBD11 (kelch repeat and BTB domain containing 11)
- CASKIN2 (CASK interacting protein 2)
- DTNA (dystrobrevin alpha)
- IFNA16 (interferon alpha 16)
- NR2E3 (nuclear receptor subfamily 2 group E member 3)
- PRR5 (proline rich 5)
- HUS1 (HUS1 checkpoint clamp component)
- ATP2B4 (ATPase plasma membrane Ca2+ transporting 4)
